KLF4 (DataSet_01_341)
Homo sapiens, KnockTF

Method: differential expression after knockdown or knockout of a transcription factor or cofactor; direction is not given

Most changed genes, in the source's order (500):
MIR124-3, MIR548X, MIR106A, MIR4309, MIR516A2, MIR320D1, LOC729080, MIR4307, MIR1276, MIR516A1, LOC441666, MIR1305, MIR3668, MIR4318, MIR24-1, PSG7, MIR1827, MIR1-2, MIR4320, MIR505, MIR1279, MIR634, MIR376A2, MIR4276, MIR4258,
S100A7, MIR301A, MIR3942, MIR3167, MIR4264, CNFN, MIR521-2, MIR4308, MIR19B2, SPRR3, MIR873, LAIR2, CXCL14, MIR1283-1, MIR580, CRCT1, MIR3924, MIR374A, MIR146B, MIR3140, ZNF99, MIR7-2, KRT23, SPRR2B, MIR525,
MIR655, TLR2, S100A12, MIR548F3, MMP10, NCCRP1, MIR101-2, MIR548I3, MIR29B2, KRT6C, MIR148A, MIR548C, MIR938, MIR15B, WFDC5, IGFBP3, MIRLET7F2, MIR3938, MIR524, MIR3127, A2ML1, C3, MIR3616, DKK1, PLIN2,
MIR148B, MIR4302, KRT16, MIR190B, MIR34A, SLPI, HNRNPA3, IVL, AQP3, TREM2, GCSH, IL32, MIR302F, CWH43, MIR132, DDAH1, RFPL1, MIR3132, NDST4, SPDYE3, SPRR1B, HEY2, SPRR1A, RAET1K, MIR374B,
MIR1206, KRT12, SPRR2A, ERMP1, CDSN, UBE2U, MIR450A1, MNS1, INSM2, ARL14, CDC6, MED27, LYPD5, TAAR8, NECAP1, MIR875, MIR1-1, MIR194-1, OLAH, LGALS17A, C12orf75, FFAR2, DCDC1, MIR548W, VIM,
S100A8, MMP28, EGLN3, MIR320B2, RBM11, SNAR-F, RIMS2, CCL11, RPL31P11, CRSP8P, MIR4256, MIR488, MIR520C, MIR548A1, MIR450B, HMGB3P1, MIR3142, PSG1, HEPHL1, BCL2L10, MIR921, COG6, IL33, MIR2278, MIR1322,
TP53AIP1, MIR4251, GMCL1, LONRF1, TPD52, MIR605, NRCAM, TXNRD1, MIR548AA1, MIR3928, HOXB1, S100A9, BTG4, MIR3152, TASL, BCHE, MIR628, MIR3188, MIR378C, ASS1, PTGER4, L2HGDH, MIR1204, MSLN, MIR20B,
MT1A, MIR523, MMP1, MIR153-1, IRS4, DSC2, MIR2355, HTRA1, PBK, DRAM1, GPR82, DPY19L2, MIR643, LECT2, KIF2C, CEACAM6, PVRIG, MIR126, HESX1, KIF14, SBSN, CLIC3, NCEH1, MIR4295, MIR1203,
EFCAB9, SPNS2, IL22, KRTAP5-2, DAOA, CENPK, SPRR2D, FBXO28, CLDN1, CRISP2, MIR561, IRF4, KRTAP4-2, MIR16-1, FZD10, CXCL10, APOE, SPMIP2, ANKRD22, CCN2, PIK3IP1, MAF, CFHR3, TTK, MIR578,
SLIRP-OT1, WFDC12, MIR30A, STAT4, RUFY4, MCM3, CCNE2, GSTM5, AKAP3, MIR635, BRIP1, FBXO33, RANBP3L, MMP13, HOOK1, MIR3609, IL1RAP, KRT4, MIR4311, RAET1E, ZNF750, MIR3646, KRTAP21-2, SAA1, MIR302C,
LOC440461, MIR3146, MIR1275, NAPSA, MIR29C, S100G, SYNPO2, APOD, RPS15A, GDAP1, TECPR2, ESCO2, MIR548B, BMS1P4, CSGALNACT2, TMEM45B, MIR1229, GDF3, KIF20B, ATXN3L, DTWD2, BUB1, JAM2, EDDM3A, HK1,
MMP12, SPAG5, VCAM1, MIR320C2, KRT15, MIR944, SEC14L2, MIRLET7A2, RAET1L, CDRT15L2, IL24, CRYBG1, MIR4328, DSCR8, MIR30D, LOC728024, PECAM1, ICOS, MMRN1, GEMIN7, CDADC1, MIR125B1, HCLS1, L1CAM, PEAR1,
AGR2, MIR489, MAMDC2, DLEU2, RHOB, HEY1, CXADRP3, MIR200A, MIR1323, LRRC34, MCM8, CDC25C, PCDH11X, RPL23AP32, ZNF682, MIR493, MIR503, NEK2, PODXL, BCL2A1, MIR199B, PRRT2, KRT1, SSBP2, MIR153-2,
RGR, KRT75, IL21, SCG3, TP53I3, MIR3173, ICAM1, CTSS, MIR193A, MIR573, MEG3, DISC2, MIR96, GSTA3, NTN3, PAPOLB, RPS15AP10, DPP4, GSDMA, CA14, SKA1, IL23R, CXADRP2, TDG, MPST,
CD209, TXNIP, PGBD5, SERF2, TOP2A, LCE3E, MIR3912, MIR1252, AGAP11, MTVR2, KIF3B, CEP55, CROT, MIR302A, KIF24, JUND, PEX39, MIR3156-1, CCL20, MFGE8, MIR2909, MIR3920, KLK9, MARCKSL1, NDC80,
ANKRD52, KIF23, KRT81, HSPB3, DTL, ARL13B, DDX11L2, KLK5, BMX, TP53INP1, MAD2L1, HSD17B7P2, KLK13, CKAP2L, CEACAM7, MIR1537, VCAN, SIPA1L2, NCF2, ROPN1, DMGDH, LMOD2, MIR551A, KRTAP4-12, ANXA9,
PCDHB1, LOC645513, CDX4, SATB2, CRIM1, BMP2, SLIT3, FRMD5, ROR1, DUSP10, CCNA2, TPI1P3, MIR1180, MIR208A, MIR320B1, MIR596, MMP19, WDR17, FRMPD4, DUSP8, PCDH20, IFITM1, PIP, MIR4325, PMS2P3,
ADSS2, ZBTB32, CDCA2, RAD51AP1, HMHB1, HPSE, FPR2, THBS2, DLEU2L, CDC45, MIR3199-1, ABHD4, MIR543, ANKRD36BP1, FOXM1, HSPB8, CPEB4, MT1B, ZNF581, SPATA24, RND3, PDCD4, MIR3649, LOC730102, FADS3,
MIR3908, TSPAN1, NOTUM, EXOC2, MIR454, IFI44, MCM10, SMC4, ZNF92, HS3ST3B1, CLC, CTH, PRC1, SCARNA21, AFM, FNDC4, CUL5, AMPD1, ALX3, EPHB2, TLR7, C1D, DIAPH3, MIR204, LCAT,
NCK1, MYO5C, MKI67, RHOBTB1, TMEM38B, DSCC1, MND1, KLK6, SNRPG, MIR1297, FCRL4, ADORA1, AADAC, LAPTM5, EIF4H, C14orf119, GINS1, MIR577, MIR3170, LOC283194, PMP2, GEN1, MEST, ITM2A, MTMR6
